Organism: Homo sapiens
Source: Harmonizome dataset Carcinogenome Chemical Perturbation Carcinogenicity Signatures
Set type: small molecule perturbation
Association: gene-small molecule perturbation associations by differential expression of gene following small molecule perturbation
Measurement: gene expression by L1000 assay

Increased expression (46):
- ST3GAL5 (ST3 beta-galactoside alpha-2,3-sialyltransferase 5)
- H2BC12 (H2B clustered histone 12)
- MNAT1 (MNAT1 component of CDK activating kinase)
- CIAO3 (cytosolic iron-sulfur assembly component 3)
- STK10 (serine/threonine kinase 10)
- SFTPB (surfactant protein B)
- NOTCH1 (notch receptor 1)
- SQOR (sulfide quinone oxidoreductase)
- CDPF1 (cysteine rich DPF motif domain containing 1)
- BLCAP (BLCAP apoptosis inducing factor)
- STIMATE (STIM activating enhancer)
- UBQLN2 (ubiquilin 2)
- NPDC1 (neural proliferation, differentiation and control 1)
- H2BC21 (H2B clustered histone 21)
- TBPL1 (TATA-box binding protein like 1)
- PNKP (polynucleotide kinase 3'-phosphatase)
- RPL39L (ribosomal protein L39 like)
- P4HTM (prolyl 4-hydroxylase, transmembrane)
- RFNG (RFNG O-fucosylpeptide 3-beta-N-acetylglucosaminyltransferase)
- AMDHD2 (amidohydrolase domain containing 2)
- LCN2 (lipocalin 2)
- LOC122526780 (uncharacterized LOC122526780)
- ADGRE5 (adhesion G protein-coupled receptor E5)
- LPAR2 (lysophosphatidic acid receptor 2)
- CDKN1B (cyclin dependent kinase inhibitor 1B)
- ARHGEF17 (Rho guanine nucleotide exchange factor 17)
- GADD45A (growth arrest and DNA damage inducible alpha)
- SMIM40 (small integral membrane protein 40)
- UBE2L6 (ubiquitin conjugating enzyme E2 L6)
- PLA2G4A (phospholipase A2 group IVA)
- MMAB (metabolism of cobalamin associated B)
- MYLK (myosin light chain kinase)
- ABHD4 (abhydrolase domain containing 4, N-acyl phospholipase B)
- RAB21 (RAB21, member RAS oncogene family)
- H1-2 (H1.2 linker histone, cluster member)
- H2AC6 (H2A clustered histone 6)
- MEIS2 (Meis homeobox 2)
- TESK1 (testis associated actin remodelling kinase 1)
- ARID5B (AT-rich interaction domain 5B)
- SATB1 (SATB homeobox 1)
- NOSIP (nitric oxide synthase interacting protein)
- KDM3A (lysine demethylase 3A)
- PPP2R5E (protein phosphatase 2 regulatory subunit B'epsilon)
- PPM1E (protein phosphatase, Mg2+/Mn2+ dependent 1E)
- AXIN1 (axin 1)
- CPSF4 (cleavage and polyadenylation specific factor 4)

Decreased expression (48):
DNM1L, LDHD, UBE2C, CDK1, TOP2A, UBE3C, EIF4EBP1, HERPUD1, FBXL12, SLC35F2, SLC5A6, CDC25B, HAT1, MRPS2, HMGA2, RPS4Y1, CASP7, NRIP1, PSMG1, PCNA, ICAM3, TLCD3A, HYOU1, ST6GALNAC2, TBC1D10C,
CASP3, GALE, PGM1, TLR4, FGFR4, AURKB, TCTN1, FIS1, CDKN2A, EIF5, HADH, SKIC2, FOS, CCNA2, PLEKHJ1, NNT, SUV39H1, TNIP1, B4GAT1, SLC37A4, SNX11, YKT6, FHL2

Set: CRCGN014_HEPG2_24H:B18
michler's ketone 39.6 um perturbation at 24 h in HEPG2 (Carcinogenome)
